Gene list: TENT2
Species: Homo sapiens
Database: Harmonizome dataset CM4AI KOLF21J CRISPRi Gene Perturbation Atlas
Description: terminal nucleotidyltransferase 2 (NCBI Entrez Gene Database, 167153)
Set type: gene perturbation
Association: gene-gene perturbation associations by differential expression of gene A following perturbation of gene B
Measurement: gene expression by RNA-seq

Increased expression (239):
PDE6C, C19orf67, ADAD1, TRIM73, RFPL2, GADL1, PTGER4, GMFG, ACTL7A, KCNE1, ADH1A, LRRC56, TCHH, SPOCK2, LRRD1, PARP3, FAM167A, MS4A4E, SPINK1, NANOS3, GLUD2, TM4SF1, CRX, KIF2B, S100A2,
NLRP9, ANPEP, LANCL3, MEIOB, TMEM215, GPRC5A, MMP10, NTNG2, SPDYE2B, PRG2, BTBD16, FGF9, SPINK14, AIRE, THSD1, OIT3, PAX5, SPAG6, SPAG8, FGF7, FGF8, PF4V1, CD6, SPMIP9, TMPRSS6,
IFIT1B, MYL10, TSPAN8, TSPAN1, CYC1, SPATA22, GCSAM, GATA5, CYP21A2, AANAT, TAS2R60, ADAMTSL4-AS2, RPS21-DT, MYMK, CFAP107, CBY2, SMIM36, H3-3A, ZAR1, RAG2, SDR16C5, MS4A5, MMD2, TMEM235, OR6C4,
ERVFRD-1, ZBTB16, LOC107986837, COX7A1, OR2A1, ZNF99, CCDC116, CXCL16, SCRT2, SLC9A3, LRRC73, OR10AG1, IL1R1, IL1R2, PGA5, RGS21, CCR4, MYOT, C6orf118, FAM90A26, PADI6, EFCAB3, TEKT2, SLC31A2, SAMD5,
MAP6, ZC3H12D, ZGLP1, GDPD4, TPTE2, DLX2, APBB1IP, DRD2, TNR, SERPINB12, THTPA, ANKRD60, CDHR5, SCML4, KLHL41, GOLGA6A, FAM209B, PRH2, AKR7A3, PFN4, EOMES, SMPD3, SLC17A2, ZNF831, GOLGA8R,
GOLGA8T, RIIAD1, GALNTL5, UPK1A, FBXO15, HLA-DMB, LOXHD1, NKX6-1, KLHL10, TSPAN16, GPR150, CITED1, GPR149, KLHDC1, PCDHAC2, ITGA8, CLDN34, GPBAR1, PLGLB2, ALOX15B, PRR15L, PTGDR, TMEM132E, SHOX, ABCG8,
DUSP26, KCNJ15, TRIM29, PADI1, CT55, LRTM2, DYDC1, TRPM8, PSMA8, SDSL, LMO2, BACE2, DNAJB5, PLSCR1, PKHD1L1, ASPH, PRPF31, GNG2, HS3ST2, FADS2, LIG1, CSNK2A1, MPP2, ZNF628, TIGD2,
DYNLT1, BAIAP2, DGKE, PRR36, RUSC1, RUFY2, RUMY4, EZR, CTCFL, PIGQ, ARID1A, MOGAT3, CTF1, NHLRC1, UBR2, CORO2A, THBS2, APBB2, NUP155, COL5A1, SBNO1, ENTPD4, BTLA, PNMA2, EMC3,
CARHSP1, DCDC2B, IL4I1, MUC19, NAGS, PCDHA5, SMTNL1, GPNMB, PRDM6, LMX1B, IQCJ, SLC5A8, GABRB2, PRRT2, PPP1R13L, C1orf94, ID4, DIMT1, YES1, MYO9B, SEMA4B, CENPVL3, DHRS12, CIZ1, MCRIP1,
PNKD, SEPTIN3, IL34, NCOA4, RBM33, COX7B, POLR1B, MTFR1L, DUSP16, NUP210L, SLC30A6, PABPC4, HIF1A, DAD1

Decreased expression (122):
C16orf86, ZNF319, BCAS1, CLPSL1, HHIPL1, PXT1, C19orf84, DDX4, CYSRT1, TBC1D9, SLC2A7, ZMYND15, ELMO1, RUNDC3B, OR51I2, DPPA3, NPIPA5, GRIN2C, SPON2, SNPH, FAM161B, CACNA1F, FLT3LG, CORIN, IRF7,
MSMO1, IZUMO3, CDH22, MYO1A, CD96, TNFRSF13C, SIGLEC15, PDE6A, CKM, LOC124904542, CNR1, MYLK4, OTOA, CNGB3, SHISA8, PCDHGB5, DCAF12L2, OR3A2, PLEKHG4B, EPHB4, PPARD, FLVCR2, PNRC1, MRPL18, MARCHF7,
RRAS, UMAD1, EMC9, TOR3A, UBE2O, MRFAP1L1, TGFB1I1, PNN, BMAL2, MAPK10, GLIPR1L1, H2BC17, DNAI3, NLRP2, USP13, EPM2A, KIFBP, RAD23A, CETN3, BCAS4, TASOR2, SLC25A29, CNDP2, FRMD1, HNRNPAB,
SPEF2, ILDR1, TNFRSF8, TENT2, GABARAPL1, B4GALT4, LYPLAL1, SLC12A5, PCDHA4, ABHD10, SAXO4, TM4SF18, MYO15A, SYNM, MOB3C, TMEM278, CCBE1, KIT, MAPK8IP1, CIRBP, ANKS1B, TOMM6, ZNF517, TXNL4B, APOBEC3C,
TBCK, COBL, AK6, DNAH14, TEX2, ANG, COQ10B, P2RY1, ICA1L, TSPOAP1, KMT2D, TSPAN17, CNBP, TBC1D23, GRID1, ALG3, ACSS3, LPAR4, PABPC1L, PPP1R3D, TAF15, SIDT2
